Organism: Homo sapiens
Source: Enrichr library RummaGEO DrugPerturbations 2025
Set type: genes differentially expressed after treatment with a drug or compound
Resource: https://rummageo.com/

Up-regulated or higher (661):
MEGF9, SLC7A5, EIF2AK4, SLC25A37, SLC9A7, CDC50A, IGF2, P4HA1, FBLN1, SPTBN2, PTPRM, PSG6, IAH1, SHISA4, GOLGA8A, GSN, PCDHA4, PDIA5, DENND3, BBS2, DLC1, P2RX5, SLC48A1, CFLAR, ALDOC,
CD68, APLP1, ACTR1B, FLNC, PEAR1, LTBP4, ZBTB8A, KLHL36, SPATS2, SLC38A1, RARRES1, ACTN1, ITPR1, PLXNA2, MSN, DDB1, RNF11, SLC66A3, KCNG1, EVA1C, ANKRD13A, BCAM, PDGFB, NPAS1, HDAC10,
FBN2, FKBP1A, MAN2A2, DUSP12, MYOCD, PHF24, GOLM2, HOMER2, GALNT18, SFTPA2, CXCL12, RNF216, PARVA, MAFK, DHRS3, WNT2B, PLAAT3, MACIR, ITGA4, GLS2, FSTL1, R3HDM2, CCND1, PLXNB1, SLC33A2,
PAWR, MOGS, KDM4B, FERMT3, POLGARF, MXI1, MRC2, FAM234A, POMGNT1, P3H3, NQO1, GNAS, MT1A, ATP6V1A, LMF1, LARS1, RAB3GAP1, OPLAH, MACROD1, ADAM23, NOL3, PXYLP1, NMT2, F2RL2, HADHB,
EPDR1, SQSTM1, KCNN4, PDLIM5, TCIM, ITGB1, TRPC4, RBL2, ITGBL1, PACS2, UVRAG, PIEZO1, DKK3, TTC3, CYBRD1, RARB, CCPG1, ADAMTSL5, DCAF10, PCCA, ITGB5, HSD17B4, CLIC4, TNFRSF10C, TNFRSF10D,
RFLNB, SMURF2, TIMP3, OSGIN1, FAM20B, PHYH, GPC1, GSTM3, CD44, FBLN2, TINAGL1, HABP4, SLC6A8, FGFRL1, IPO5, MTSS1, VMP1, POLI, CTIF, TKT, DGKD, ZMAT3, HSP90B1, TLN1, LPCAT4,
BTG2, PER1, XPOT, GARRE1, PABPC1, HSD3B7, DAB2, KATNAL1, AHCYL1, EIF4B, SLC14A1, PHYKPL, PNPLA2, CTSB, DOCK1, FAM8A1, ANKRD29, NIPAL3, PANX2, CLIP4, FN1, NCOR2, EPAS1, ZC3H6, DMPK,
POLR2J3, UBL4A, KCMF1, DMTN, PABPC4, MYO6, SHC1, LXN, PLAG1, ABR, NOP53, PYCR1, RALGPS2, BTBD19, COL11A1, VASH1, RILPL1, LMO4, SULF1, PYGL, FHIP2B, SEZ6L2, TRIM56, SEC14L2, AKT3,
METTL8, LTBP3, TMEM50B, BKGD, ERGIC1, RBMS3, PXDN, HCN2, TXNIP, ACLY, SHROOM4, VSIR, IGFBP4, P3H1, KITLG, LAYN, AOX1, ACTA2, CERCAM, UBXN6, OSBPL1A, CMTM4, ECPAS, HAGHL, EML2,
VGF, ENG, PTOV1, QSOX1, FGFR3, GRAMD1C, CD59, ADAMTSL4, SPEG, HGSNAT, XYLT2, OLR1, ACSS2, MROH1, COL4A1, PLD3, CPQ, ANO6, MMP24OS, ZDHHC18, IL13RA1, IGFBP7, CLN8, SULF2, DIP2C,
LYNX1, EEF1G, LTBP1, MOB3C, UBE2J1, OGA, TRNP1, ARHGAP23, APP, GSDME, ADARB1, EFEMP2, CELSR2, KCNAB2, SSPN, NXNL1, NSMF, NOTCH3, DNAJC10, PTPRJ, GDF15, YIPF4, PARVB, DUSP5, CGREF1,
ARIH1, KIAA1191, SUCLG2, ATP7B, BID, HS3ST3B1, ENDOD1, SEC22B, SLC25A36, SLC16A12, SLC4A7, CDYL2, TTC17, ABCA3, CRLF1, TRAPPC9, RAPGEF3, MYO15B, TBC1D25, ACAD11, FCGRT, DDAH1, MAPK8IP3, CNTN3, GALNT6,
EBF4, UNC45A, GLIS2, GSR, SPRY4, MGAT4B, C1orf198, LRP8, AP1S1, COL4A2, RGL2, ABCC1, MFAP5, KLF9, MYO1D, ARRDC4, HSD11B1, SYNGR1, QARS1, KCTD20, FAM167A, ENTPD1, WNK4, HEG1, S1PR3,
PCCB, NPTXR, FOXO1, AGPAT1, P4HA2, ASB1, LAMB1, KCTD11, ADCY6, TALDO1, HSDL2, UGCG, FTL, GLB1, SMAD6, SMAD4, PFKP, NR1D2, ABCA2, CDC42EP5, BCL11B, FAM163B, KHNYN, SLC17A9, MYO1E,
FIBCD1, MFGE8, KDELR3, JAK1, MAP4, DESI2, CLIP2, PERP, LMAN1, GPX7, GLMN, SLC6A6, DNM1, SCARB1, CCNB1IP1, RARG, BCL6, PAPSS2, CRTC1, WNT5B, ALDH3B1, C9orf72, GPRC5A, NME3, SCARF2,
PRR15, DUSP22, SEMA4F, CDPF1, PINK1, LACC1, SLC11A2, JAG2, KLHL24, HTRA1, FITM2, EXD3, FBXO36, TSPAN13, ENO2, PACS1, KIF3C, FCHSD2, FKBP10, NBAS, PGGHG, ZNF83, MANBA, PLAT, FBLN5,
MPRIP, MAN2C1, SMARCA1, PCYOX1, MGLL, TMEM132B, ITGB3, FAM114A1, GBE1, QPCTL, KDM6B, L3HYPDH, EEF2, APCDD1L, ECI2, NAP1L1, MGST1, TXNDC5, IFT27, B3GALT2, NUMBL, BGN, TNFRSF10B, ATG16L2, AEBP1,
CFH, GCLC, TIMP1, IGFBP2, PDE4DIP, MINK1, RAP1GAP2, MIB2, TMEM214, GRID1, ZNF322, BNIP3L, FARP1, RPS3A, KBTBD11, CDR2L, AKAP12, MEGF6, PTGR1, H6PD, CEP85L, DOK7, PPM1A, SRPX2, POLRMT,
PPARA, MSMO1, APLP2, SIX4, MMP11, PYGB, VASN, FAM107B, IGDCC4, EIF2AK1, ABHD14B, IGFBP5, LMNB2, DSTN, TXNRD1, SACK1G, TRPC1, TPCN1, HMG20B, FASN, NR1H2, HDLBP, POFUT2, TMEM245, EZH1,
ERC2, PIM2, TGM2, CRTAP, PLXNB2, EPHX1, UGDH, DIAPH2, RNF141, AMN1, ATP9A, MYH9, RUSC2, MAP3K6, PROCR, FGF13, RBPMS2, WDFY2, SESN1, PTCHD4, ULK2, KDM7A, HSPG2, RFTN1, SLC7A11,
ADAMTS7, USP20, HLTF, CSDE1, DNAJB9, GIPC3, IGFBP3, TFPI2, HECA, HERC4, KRT81, CDH13, RRAS, HMGA1, ZFP36L1, ZHX3, FDFT1, EHD2, KYAT1, SRXN1, ZBTB4, GAA, CRELD1, SEC14L1, LOXL2,
NDEL1, PPP3CA, FEZ2, CRIM1, CNNM3, SDC2, MKNK2, LRP11, CCNG1, PTPRS, EIF4A2, LOX, EIF3L, ITPR2, VAT1, MZF1, ARRDC2, ADA, ISYNA1, FNDC4, TXNRD3, MELTF, ZNF395, DNASE1L1, ADAP1,
OSGIN2, SH3KBP1, EDIL3, DEAF1, ACADVL, GANAB, ACD, CPM, MBOAT2, ASPH, SEL1L3, CALU, HCLS1, TM2D1, GALE, EGR1, MTSS2, FBRSL1, COG6, ADAT2, CD46, CYFIP1, CUL4B, LOC102724428, INPP4A,
FNTA, CCNI, ITGB4, KIF1C, SHROOM3, CCDC80, CDHR1, RHOQ, GALK1, FMN2, ESM1, KREMEN1, HSPB6, PTPRF, FHL2, ADAMTS2, PTGIS, C1orf21, RGS11, NISCH, SREBF2, NTN4, WIPI1, LIMCH1, OLAH,
WDTC1, MAP3K20, RRM2B, GPR176, NBPF14, FGFR1OP2, IGF2BP2, MUSK, SYT15B, STON1, PDXDC1, PPM1J, ERMP1, TMEM47, HSF4, PNRC1, SLC50A1, SYNGR2, AKR1C1, CYP51A1, DGKA, PHF1, OXTR, SORT1, NBR1,
CMBL, ABCC3, ERO1B, THBS2, PLA2G12A, GABARAPL1, SC5D, KLHL5, COL8A2, PRKCSH, CRISPLD2, MRLN, DDHD2, TRHDE, CUTC, ABI3BP, SLC9B2, RAB5B, TARBP1, TAGLN, RPL30, NUCB1, LONRF1, POSTN, ZER1,
CBFA2T2, LOXL1, RGMB, PGPEP1, BMP1, OBSCN, CALCOCO1, TTLL3, ACO1, SERPINB9, PXDC1

Down-regulated or lower (818):
ACIN1, ACP2, ACTL6A, ACTR3, ADAM10, ADAM9, ADAR, ADD1, ADGRL4, ADPGK, AKAP8, ALCAM, AMIGO2, ANKFY1, ANLN, ANP32E, ANPEP, ANTXR1, ANXA3, AP3B1, APOBEC3B, ARF3, ARHGAP11A, ARHGAP18, ARL6IP1,
ARPIN-AP3S2, ASPM, ATP1A4, ATXN1L, AURKA, AURKB, B2M, B3GNT5, BAG1, BAZ1B, BCLAF1, BIRC5, BLZF1, BMS1, BOP1, BORA, BRCA1, BRCA2, BRCC3, BRMS1L, BTN2A1, BUB1, BUB1B, BUB3, C11orf58,
C1QBP, C21orf58, C4orf46, C6orf62, CACYBP, CALM3, CANX, CAP1, CAPRIN1, CAPZA1, CASP7, CAV1, CAVIN2, CAVIN3, CBFB, CCAR1, CCAR2, CCDC152, CCDC18, CCDC47, CCDC82, CCDC85A, CCL5, CCNA1, CCNA2,
CCNB1, CCNB2, CCND3, CCNF, CCT2, CCT6A, CD200, CDC123, CDC20, CDC42EP3, CDC45, CDC6, CDCA2, CDCA3, CDCA4, CDCA5, CDCA8, CDH2, CDK1, CDK12, CDK2, CDKN2C, CDT1, CEBPZ, CEMIP2,
CENPA, CENPE, CENPF, CENPI, CENPK, CENPL, CENPM, CENPN, CENPO, CENPU, CEP135, CEP55, CEP78, CFB, CHAF1A, CHAF1B, CHAMP1, CHD8, CHEK1, CILK1, CIP2A, CKAP2, CKAP2L, CKS2, CLEC14A,
CLN6, CLSPN, CMPK2, CMTR1, CNN2, COA7, COPS2, COPS8, CPSF7, CRYBG1, CSE1L, CTR9, CTSC, CUL2, CXCL1, CXCL11, CYB5B, CYP4V2, DBF4, DBI, DCBLD1, DCBLD2, DCLRE1A, DDX1, DDX18,
DDX39A, DDX39B, DDX46, DDX47, DDX49, DDX6, DDX60, DDX60L, DEPDC1, DEPDC1B, DHFR, DHRS9, DHX15, DHX36, DHX57, DHX9, DIAPH3, DKC1, DLGAP5, DNA2, DNAAF5, DNAJA1, DNAJC11, DNAJC13, DNAJC3,
DNAJC5, DNAJC9, DNMT1, DOP1A, DPYSL2, DPYSL3, DRP2, DSN1, DTL, DTX3L, DYNC2I2, ECHDC1, ECT2, EDN1, EDRF1, EHD4, EIF2AK2, EIF4G1, EIF5, EIF5AL1, ELAC1, ELOA, EMC7, EPB41L2, EPHA3,
EPHB2, EPSTI1, ERCC6L, ERH, ERVK3-1, ESPL1, ETS1, EWSR1, EXO1, EXOSC10, EXOSC8, EZH2, EZR, FABP5, FAM111B, FAM13B, FANCA, FANCD2, FANCI, FASTKD2, FBXL13, FBXL18, FBXO5, FEN1, FERRY3,
FLII, FLRT2, FMNL3, FMR1, FOXM1, FRMD4A, FRMD6, FUS, FZD8, G3BP1, GABBR2, GALNT15, GBP1, GDAP1, GEMIN7, GFM1, GFUS, GGT5, GINS1, GINS2, GINS3, GINS4, GLCE, GLIPR1, GLYR1,
GMNN, GOLM1, GON7, GOSR1, GPR39, GPRIN1, GPS2, GRWD1, GSTCD, GTPBP4, GTSE1, GXYLT1, H1-0, H2AX, H2AZ1, H2AZ2, H3-3B, HAPLN1, HAS2, HAT1, HCFC1, HELLS, HELZ2, HERC6, HEXIM1,
HJURP, HLA-A, HLA-C, HLA-F, HMGA2, HMGB1, HMGB3, HMGN2, HMMR, HNRNPA2B1, HNRNPA3, HNRNPC, HNRNPD, HNRNPDL, HNRNPF, HNRNPH1, HNRNPH2, HNRNPH3, HNRNPK, HNRNPL, HNRNPM, HNRNPR, HNRNPU, HNRNPUL1, HROB,
HSD17B10, HSPA13, HSPA8, HSPA9, HSPD1, HSPH1, HYLS1, IFI16, IFI30, IFI35, IFI44, IFI44L, IFI6, IFIH1, IFIT1, IFIT2, IFIT3, IFIT5, IFITM1, IFITM3, IFT46, ILF2, ILF3, ILK, ILKAP,
INCENP, ING3, IPO9, IQGAP3, IREB2, IRF7, IRF9, ISG15, JADE2, JAG1, JAGN1, KCTD10, KHSRP, KIF11, KIF13B, KIF14, KIF15, KIF18A, KIF18B, KIF20A, KIF20B, KIF22, KIF23, KIF24, KIF26B,
KIF2C, KIF4A, KIFC1, KIRREL1, KLHL4, KNL1, KNTC1, KPNA2, KPNB1, KRABD1, KRI1, KRT10, LAP3, LARP7, LBR, LEO1, LGALS3BP, LMCD1, LMNA, LMNB1, LMNB2, LPIN1, LRIG1, LRP6, LRR1,
LRRC58, LRRC59, LRRC8B, LSG1, LSM3, LSM5, LY6E, LYPD1, M6PR, MAGOHB, MAPK1IP1L, MASTL, MCAM, MCC, MCFD2, MCM10, MCM3, MCM4, MCM5, MCM7, MCM8, MCMBP, MDC1, MECOM, MED22,
MEF2C, MELK, MESD, MEST, METTL1, MFSD1, MICB, MIDEAS, MKI67, MLH1, MMP16, MMS22L, MN1, MRPL15, MRPL17, MRPS7, MRRF, MSH6, MTDH, MTFP1, MTFR2, MTG1, MTMR6, MTRF1L, MX2,
MXRA8, MYADM, MYBL2, MYD88, MYH10, MYO1B, MYT1, NAA15, NAA40, NAPSA, NARS1, NASP, NCAPD2, NCAPD3, NCAPG, NCAPG2, NCAPH, NCOA4, NCOA5, NDC1, NDC80, NDST1, NEDD4, NEDD8, NEK2,
NES, NETO2, NFIB, NHSL1, NMI, NOL11, NONO, NOP56, NOP58, NPM1, NR2F2, NRAS, NREP, NRM, NRP1, NSD2, NT5E, NUAK1, NUCKS1, NUDT16, NUDT21, NUF2, NUP153, NUP160, NUP50,
NUP54, NUP62, NUSAP1, OAS1, OAS2, OAS3, OBI1, OGFOD1, OIP5, OSGEP, OTUD6B, OXCT1, PAF1, PAG1, PAICS, PALM2AKAP2, PALMD, PAPOLA, PARP1, PARP10, PARP12, PARP14, PARP9, PARPBP, PBK,
PBX1, PCBP1, PCDH18, PCNA, PCNT, PCSK7, PDCD10, PDE10A, PDSS1, PEG10, PEX26, PFAS, PHACTR2, PHAX, PHF11, PICALM, PIK3R3, PIP5K1C, PKN3, PLAA, PLK1, PLK4, PLSCR1, PMEPA1, PML,
PMP22, PNPT1, POFUT1, POLA1, POLD3, POLE, POLE3, POLK, POLR1A, POLR1B, POLR2B, POLR3A, POLR3H, PPP4R1, PPP6R3, PRC1, PRIM1, PRIM2, PRMT5, PRP4K, PRPF19, PRPF38A, PRPF40A, PRR11, PRRX1,
PRSS23, PRUNE2, PSMA4, PSMB8, PSMB9, PSMC2, PSMC3, PSMC5, PSMD11, PSMD5, PSRC1, PTBP1, PTGER4, PTGS1, PTGS2, PTMA, PTN, PTPRB, PTPRK, PTX3, PWP1, QRICH1, RAB27A, RAB33B, RACGAP1,
RAD21, RAD51, RAD51AP1, RAD51D, RAD54L, RANBP1, RANBP2, RANBP6, RAVER1, RBL1, RBM14-RBM4, RBM17, RBM3, RBM8A, RBMX, RBMXL1, RCC2, RCOR3, RECQL, RECQL4, RFC3, RFWD3, RIC8A, RIGI, RMI1,
RNF103-CHMP3, RNF4, RNF40, RPA3, RPAP2, RPP25, RRBP1, RRM1, RRM2, RRP36, RRS1, RSAD2, RTCA, RTP4, S100A10, SACK1D, SAMD9, SAMD9L, SAMHD1, SAP30, SAP30BP, SAPCD2, SASS6, SCARA3, SCGB1D1,
SCO2, SCRN3, SEC11C, SEC14L2, SEC61G, SEMA3A, SEMA3D, SEMA4D, SEPHS1, SF1, SF3A1, SF3A3, SF3B4, SFPQ, SGO2, SH2B3, SH3BP4, SH3D19, SHCBP1, SHFL, SHMT1, SKA1, SKA2, SKA3, SLC16A9,
SLC19A1, SLC22A4, SLC25A15, SLC25A44, SLC26A2, SLC30A1, SLC4A2, SLC71A2, SLFN12, SLIT2, SLTM, SMARCA5, SMARCD1, SMC1A, SMC3, SMC4, SND1, SNRPG, SOS1, SOX17, SPAG5, SPART, SPATS2L, SPC24, SPDL1,
SPSB1, SPTBN5, SREBF1, SRRT, SRSF1, SRSF10, SRSF2, SRSF3, SRSF6, SSRP1, STAT1, STAT2, STEAP1, STIL, STIP1, STMN1, STMN3, SUCO, SUGT1, SULT1E1, SUPT6H, SVIL, SVIP, SWAP70, SYNCRIP,
SYNJ1, SYNPO, SYT12, TACC3, TARDBP, TARS1, TBX18, TCF19, TCP1, TEDC1, TEX10, TFDP1, TFIP11, TGFBR2, THBS1, THOC1, THRAP3, TICRR, TIMELESS, TIPIN, TK1, TM2D2, TMEM164, TMEM87B, TMPO,
TMX2, TNFAIP6, TNIK, TNNC1, TOE1, TOMM40, TOMM6, TONSL, TOP1, TOP2A, TOP3A, TOPBP1, TOR1A, TPM3, TPP2, TPX2, TRA2A, TRA2B, TRIM14, TRIM21, TRIM25, TRIM26, TRIM69, TRIP13, TROAP,
TSPAN8, TTK, TTLL12, TTYH3, TUBA1A, TUBA1B, TUBA1C, TUBB, TUBB4B, TUBGCP2, TUSC2, TXNL1, TYMS, U2AF1, U2AF2, U2SURP, UBASH3B, UBB, UBE2C, UBE2L6, UBE2N, UBP1, UBR7, UHRF1, URB2,
USP1, USP18, USP22, USP33, UTP14A, UTP25, VMA12, VPS29, VPS72, WDHD1, WDR3, WDR4, WDR43, WDR76, WWP2, XAF1, XPO1, XRCC2, XRCC5, XRN2, XXYLT1, YTHDF2, YWHAB, YWHAQ, ZBTB2,
ZC3H15, ZC3H4, ZC3H7A, ZC3HAV1, ZDHHC3, ZDHHC6, ZMYM4, ZNF189, ZNF274, ZNF300, ZNF326, ZNF335, ZNF35, ZNF480, ZNF608, ZNFX1, ZW10, ZWINT

Gene set: GSE233679 6 V 13 NICOTINAMIDE HUMAN
Study: GSE233679
